# flucloxacillin-5527

Organism: Homo sapiens
Source: Harmonizome dataset CMAP Signatures of Differentially Expressed Genes for Small Molecules
Set type: small molecule perturbation
Association: gene-small molecule associations by differential expression of gene following small molecule perturbation
Measurement: gene expression by microarray

Increased expression (100):
DHODH, PIP4K2B, KRIT1, WNT10B, VIPR1, GPC3, RPS6KA6, TCP11L1, PIP5K1A, KLF2, KANK1, BTF3P11, ALOXE3, XRCC3, PPP3R1, MAS1, HSPG2, ETAA1, SNX29, PRB1, N4BP3, PHLDB1, MBD1, APOE, BCKDHB,
POFUT1, KRT75, TOX3, PER3, HNF1A, FGFR4, SYBU, LTBP2, ECM2, NR6A1, BAX, NUCB1, FSCN1, ATG13, FZR1, VCAN, AP1S1, TREM2, ZNF419, SLC2A9, PAIP2B, SCN10A, ELOVL2, TCF20, MBNL2,
UNC119, PRB4, SPTLC2, GUCY1A2, GALNT12, TBX1, RAD51, LRRFIP1, PLA2G4C, ARL4C, TK2, ZYX, GSAP, CHRNE, GRM6, SIDT2, ZBTB43, OSMR, NUP214, SMAD4, TMEM259, ARID4B, JHY, CHST3, QTRT1,
ZC3H7B, GP5, ZFTRAF1, NHLH2, ACP3, TNFRSF10B, GREB1L, ALDH3B1, MBD2, SEMA4G, ANGPTL2, SRSF1, BCL11B, ECEL1, FGF16, TBC1D22A, EDRF1, RORC, HIRA, ALOX12P2, LMNB1, NIPSNAP3B, MADCAM1, F5, IFNA17

Decreased expression (99):
EXOC2 MGC12488 CFD LMO2 GABPA ZCWPW1 FUZ PIK3R5 METTL25B TOMM22 ZKSCAN4 VAV1 PLEKHA6 ETS2 CENPC BTF3P12 ZNF586 TAGLN RAC3 RANGRF LYPD1 IMPDH1 PAFAH1B2 SLC9A2 TMEM183A
KIAA0513 LPXN MAP3K2 PLCB3 YJU2B DYRK3 NOL10 LRFN3 WDR62 HSPA1L TRPV1 EFNA3 TNRC6B HS3ST3A1 GPX2 SRPX RHBDF2 ERO1A SEMA4D ZNF668 ENTPD5 PRRG2 ZFHX2 ETNK2 NPIPB15
P3H1 ZNF365 NT5DC3 CHKB SP140L CWF19L1 PPT2 STARD13 PRPH SMG9 R3HCC1L BAP1 KCNJ3 APBB3 TLR5 PGBD5 YJU2 LAX1 POM121 DENND5A ZNF350 DNAL4 C8ORF60 GSTT1 CCDC85C
TMEM62 IFT70A LHPP CBR4 MAFB MIA2 NOL12 ZSCAN31 PKN1 FANCE TRAF6 PCYT2 H2AC14 SCUBE2 C10orf95 SLC12A9 ALKBH4 ACADSB ENTREP1 PLEKHO1 RAPGEFL1 INTS9 ZNF8 CLN6
